Gene set: Belumosudil (mesylate)_HS-578T
Species: Homo sapiens
Database: Harmonizome dataset Tahoe Therapeutics Tahoe 100M Perturbation Atlas
Description: Belumosudil (mesylate) perturbation in HS-578T cell line (Tahoe Therapeutics)
Set type: drug perturbation
Association: gene-drug perturbation associations by differential expression of gene following drug perturbation
Measurement: gene expression by RNA-seq

Increased expression (100):
PLOD2, EXT1, FNDC3B, PSD3, NKAIN3, GBE1, CDH13, TRIO, GOLGB1, KCNMA1, AHNAK, ALCAM, ZSWIM6, GLIS3, RABGEF1, NPM1, COL6A3, JARID2, SDC2, ZBTB20, EGFR, FBN1, FNIP1, NFATC2, ATXN1,
MACF1, TRPS1, ITGA2, INHBA, CALD1, TTC3, NAV1, COL5A1, SLC5A3, H1-0, HIVEP2, MLF1, BHLHE40, MAGI2, DST, LPP, ARIH1, PDE10A, PPP1R15A, PDIA5, DPYD, ASAP1, MAML2, KDM4C, PDLIM5,
FOXP1, PRELID2, ZBTB38, CNTN5, CDK13, RUNX1, HDAC9, SEC31A, UBC, DOCK5, COL3A1, SOD2, DCBLD2, FAM107B, AGAP1, RPL4, FBXL7, SETBP1, FAM219A, LTBP1, MBNL1, RND3, ANKRD12, ITPR1, VPS13B,
PTK2, PPP3CC, VCAN, SVIL, MYO1E, NEK10, PRKCA, PDE3A, ZEB2, PALM2AKAP2, ANKRD28, SEC24D, INTS6, TBC1D22A, CUX1, RFX3, RFX2, SLC24A3, SUPT3H, HM13, ST3GAL1, RRBP1, FER, IQGAP1, SAMD4A

Decreased expression (100):
FN1, SERPINE1, SPARC, MT2A, VIM, GAPDH, HSPA5, TMSB10, IGFBP3, NDRG1, PABPC1, HSP90B1, B2M, FTL, COL1A1, PTMA, IFI6, HLA-B, RPL35A, LDHA, PKM, CXCL8, P4HB, CALR, EIF1,
LGALS1, ATP13A3, RTN4, CYB5R3, PDIA3, HLA-A, PFN1, NAMPT, TPM4, HMGA1, CALM1, ANXA2, RPS6, RPS19, YBX1, RPL11, USP3, RPL28, RPS12, TOP2A, RPLP2, RPL19, MT1X, TIMP1, WASF2,
POTEF, ERO1A, MARCKS, ICAM1, TM4SF1, PLAUR, ZNF292, IFITM3, RPLP1, MAP1B, RPL8, STC1, ECE1, ITGB1, PGK1, TGFBI, RPL37A, UBA6, YWHAZ, TAPBP, ELL2, PDIA6, RPL36, UQCRB, TPI1,
LOC112694756, FOSL1, ADAM9, KMT2E, RPS11, TFPI, NUCKS1, S100A9, WSB1, SEPTIN7, EGR1, CTSB, POSTN, PTP4A2, RPL12, EEF2, LMAN1, PSMA7, SQLE, RACK1, RPL23, RBPJ, SPAG9, RPS13, PCBP2
